Gene set: CPC007 VCAP 24H-ncgc00183232-01-10.0
Species: Homo sapiens
Database: Enrichr library LINCS L1000 Chem Pert
Set type: genes differentially expressed after treatment with a drug or compound
Resource: https://clue.io/

Up-regulated or higher (7):
ATOX1, ATP9A, CD163, HLA-DRA, PRKACA, RFX5, YJU2

Down-regulated or lower (8):
ADCY2, ALOX5AP, EPB41L1, HIC2, ING1, PSMB5, SNHG20, SRCAP
